Gene list: LJP006 HS578T 24H-GDC-0941-0.37
Species: Homo sapiens
Database: Enrichr library LINCS L1000 Chem Pert
Set type: genes differentially expressed after treatment with a drug or compound
Resource: https://clue.io/

Up-regulated or higher (48):
- ADIRF (adipogenesis regulatory factor)
- AGL (amylo-alpha-1,6-glucosidase and 4-alpha-glucanotransferase)
- AREG (amphiregulin)
- ASS1 (argininosuccinate synthase 1)
- BEX3 (brain expressed X-linked 3)
- CCNG2 (cyclin G2)
- CEMIP (cell migration inducing hyaluronidase 1)
- COL11A1 (collagen type XI alpha 1 chain)
- COL4A3 (collagen type IV alpha 3 chain)
- COL8A2 (collagen type VIII alpha 2 chain)
- DAB2 (DAB adaptor protein 2)
- DKK1 (dickkopf Wnt signaling pathway inhibitor 1)
- DUSP6 (dual specificity phosphatase 6)
- EAPP (E2F associated phosphoprotein)
- EFEMP1 (EGF-like fibulin extracellular matrix protein 1)
- EPAS1 (endothelial PAS domain protein 1)
- FGFR2 (fibroblast growth factor receptor 2)
- FOXO4 (forkhead box O4)
- GABARAPL1 (GABA type A receptor associated protein like 1)
- GAGE3
- GATA3 (GATA binding protein 3)
- GLRX (glutaredoxin)
- GLS (glutaminase)
- GNA15 (G protein subunit alpha 15)
- GPNMB (glycoprotein nmb)
- H2BC5 (H2B clustered histone 5)
- HBP1 (HMG-box transcription factor 1)
- HGSNAT (heparan-alpha-glucosaminide N-acetyltransferase)
- HOXD1 (homeobox D1)
- IFI16 (interferon gamma inducible protein 16)
- JADE2 (jade family PHD finger 2)
- KLHL24 (kelch like family member 24)
- LDLR (low density lipoprotein receptor)
- LXN (latexin)
- MAOA (monoamine oxidase A)
- MXRA5 (matrix remodeling associated 5)
- MYO6 (myosin VI)
- NUPR1 (nuclear protein 1, transcriptional regulator)
- NXN (nucleoredoxin)
- P4HTM (prolyl 4-hydroxylase, transmembrane)
- PEG10 (paternally expressed 10)
- PPP1R13B (protein phosphatase 1 regulatory subunit 13B)
- PROM1 (prominin 1)
- RNF44 (ring finger protein 44)
- SAT1 (spermidine/spermine N1-acetyltransferase 1)
- SLC7A7 (solute carrier family 7 member 7)
- TMPRSS3 (transmembrane serine protease 3)
- YPEL5 (yippee like 5)

Down-regulated or lower (65):
NCAPG CDC25A ERAP2 DTL AKR1B10 SPARCL1 COL3A1 CCNA2 AURKB LIG1 CENPU SNRNP25 RRM1 FOXM1 POLE2 DDIT4 EIF5A AKR1C2 GINS1 PRIM1 NR2F6 SHCBP1 CDK2 SORBS1 ATAD2
CSE1L RFC2 CDC6 SCGB2A2 LAMA3 PBK MELK TNC AKR1C3 AKR1C1 EXO1 POLA2 ZEB1 RFC3 PRPF4 FANCI RFC4 CD24 TUBG1 LYZ NET1 SRC PCNA GATM MLLT11
MCM10 SLPI ASF1B MCM3 FEN1 TIMELESS GINS2 MYBL2 TYMS RNASEH2A IFRD2 PRC1 PLK1 MSX1 DONSON
